KLHL11
Homo sapiens, CM4AI KOLF21J CRISPRi Gene Perturbation Atlas, Harmonizome

Up-regulated genes (249):
AASS, ABHD1, ABL2, ACOX1, ADAM12, ADAM18, ADAM33, ADAMTSL2, ADAMTSL5, ADRB1, ADTRP, AIPL1, AMBP, AMDHD1, AMN, ANKRD13C, ANKRD33, ANOS1, APEX2, APOBEC3G, APOL4, ARHGAP35, ARHGEF38, ARMC12, ASB6,
ASB8, AUTS2, AWAT1, B3GAT1, B4GALNT2, BCL2L15, BCLAF3, BMP2K, BUB1B, C11orf86, C1GALT1C1L, C20orf144, C2CD4D, C2orf80, CALHM5, CCDC38, CCNI2, CD68, CDHR4, CELA2A, CEMIP, CENPI, CHI3L2, CHTF8, CITED4,
CLEC4C, COL16A1, CXCL16, CYP4Z1, DHX38, DMP1, DMRTC1, DMRTC1B, DMRTC2, DNAH11, DNAH6, EBF2, EFCAB9, EGR3, ELFN1, EMCN, EXOC3L1, EXTL1, F11, F2, FAM161B, FAM178B, FAM221B, FAM25C, FBXO40,
FGFR1, GALNT5, GBP6, GDAP2, GDF6, GFRA3, GIPC3, GLRA3, GNGT2, GPR179, GPR34, GREM1, GSAP, GSTM2, H3-7, H3C13, HAL, HEY1, IFT70A, IGFBP5, IL27, IP6K3, ITPKA, JOSD2, KCNA5,
KCNH3, KIF2B, KLF4, KLF9, KLHL35, KRT17, KRTAP13-2, LCN2, LCT, LGALS7B, LGALS9, LINGO3, LMO1, LORICRIN, LRRC55, LRRTM2, LRTM3, LYST, MAB21L1, MAMDC4, MAML3, MAP4K1, MARCHF10, MARCOL, MGARP,
MINAR1, MINDY1, MOBP, MS4A4A, MS4A4E, NDRG1, NEU4, NIBAN3, NOAZFP, NOP56, NOTUM, NOXO1, NPB, NPSR1, NR1H3, NXPE1, NXPH3, NYX, OPRL1, OR2I1, OR6F1, OSBP, OSBPL7, OSGIN1, OSR2,
OSTN, OTOA, OTULINL, P2RY2, P2RY8, PCBP4, PCDH9, PCDHGA12, PDE6A, PEAR1, PEBP4, PERP, PHRF1, PLA1A, PLA2G4A, PLAAT3, PLIN4, PLVAP, PLXDC1, PPP1R14C, PPP1R3G, PRB1, PROZ, PRSS22, PSKH2,
PSME3IP1, PTGER4, RAB12, RAD51AP2, RBM47, RBM5, RFFL, RGS2, RNASE1, RND3, ROPN1L, RPS6KL1, RRAD, RSPH10B, RXRB, SCRN2, SELENOS, SERPINB7, SHD, SIGLEC16, SLC17A6, SLC22A7, SLC22A9, SLC25A34, SLC31A2,
SLC8A3, SMDT1, SMIM35, SMYD1, SOX30, SPATA31G1, SPEF1, SPEGNB, SPINK14, SPMIP9, SPN, SPNS2, SPNS3, STARD3NL, STK31, SVOP, SYT8, TAS2R19, TAS2R46, TBC1D10C, TBX15, TCEA3, TEX22, TMEM100, TMEM243,
TMEM45B, TMEM86B, TMIGD3, TMPRSS7, TNFSF4, TPH2, TPRA1, TRIM60, TRPC7, TSC22D4, TUBA4B, TUBB1, TUBB8, UBE2U, UBQLN1, UPK3B, UTS2B, WDR88, WFDC6, ZAN, ZNF428, ZNF467, ZNF596, ZNF619
